Perindopril (erbumine)_SW 1271
Homo sapiens, Harmonizome dataset Tahoe Therapeutics Tahoe 100M Perturbation Atlas

Perindopril (erbumine) perturbation in SW 1271 cell line (Tahoe Therapeutics)

Set type: drug perturbation
Association: gene-drug perturbation associations by differential expression of gene following drug perturbation
Measurement: gene expression by RNA-seq

Increased expression (100):
IGFBP3, PABPC1, TPX2, TAF1D, ANXA1, BIRC2, SEC24A, CHD1, CENPF, GFPT1, KMT2E, ARIH1, NUP58, COPB1, CKAP2, TXNRD1, SGO2, HMMR, PNN, GOLGA4, PUM2, RBM39, ARF4, MIS18BP1, ASPM,
GOLT1B, ECT2, ANLN, SLC2A3, GOLGB1, KIF5B, TRA2A, ITCH, EEF1A1, NAMPT, MKI67, QKI, CUL3, FNIP1, GOLGA2, SF3B1, NUP153, JMJD1C, SMC4, GAS2L3, SETD5, HNRNPH1, IARS1, YBX3, CENPE,
TOP2A, CKAP5, APOLD1, NKTR, FRYL, RAB3GAP1, SLC31A1, OLA1, ZBTB10, FAM13A, ELOVL5, DLGAP5, YAP1, CEP70, ELL2, NGLY1, FXR1, SPAG5, EIF2AK3, ARL5B, COG6, SMC5, PPIL4, UBE3A, CCDC88A,
NCKAP1, P4HA1, ZCCHC7, BCLAF1, SRP54, RDX, TIAL1, SPPL3, ARL15, CDC73, CIRSR, RPS2, PEAK1, PPFIA1, PATL1, TBC1D23, KIF23, RSRC2, CHD7, DDB1, HMGCS1, SRPK2, ANKRD28, AURKA, TGFBR1

Decreased expression (100):
GAPDH, TMSB10, VIM, CD44, TPT1, FNDC3B, AHNAK, PLOD2, HMGA2, LOC112694756, PKM, PTMA, ANGPTL4, SERPINE2, UBC, PITPNC1, POTEF, IMMP2L, LRRFIP1, AGAP1, OSMR, MTHFD1L, PALM2AKAP2, ZBTB20, NT5E,
ITGA2, AKAP13, DST, SDC4, PRSS23, ZMYND8, TANC2, TBC1D8, FMNL2, TM4SF1, RPS27A, KCNMA1, UACA, SEMA4B, ATXN1, RPS13, DCBLD2, SVIL, AKAP12, FLNB, ENO1, S100A10, SH3KBP1, ARPC2, PRKCA,
ARB2A, CALM1, SMURF2, EFNA5, NPAS2, TIMP1, MARCKS, H3-3B, ACTG1, PGK1, PTK2, RPL35A, MCL1, RAI14, TPI1, RPLP1, BMPR2, RPS8, RPLP2, RPL23, PNRC1, RNF213, PMEPA1, RPL37, SLC25A37,
THSD4, RAD51B, YWHAB, ENO2, SLC38A2, PRR16, IER3, DDX5, TRIM56, RPL27A, GNAS, HNRNPA2B1, VCL, PRRC2B, DPYD, ASAP1, S100A9, IGF2, LIMS1, TPM4, PLEK2, NLK, FMN1, ZBTB7A, RIGI
